# BRD-K04534322_-666_MCF7_24.0_h_10.0_um

Organism: Homo sapiens
Source: Harmonizome dataset LINCS L1000 CMAP Signatures of Differentially Expressed Genes for Small Molecules
Set type: small molecule perturbation
Association: gene-small molecule associations by differential expression of gene following small molecule perturbation
Measurement: gene expression by L1000 assay

Increased expression (91):
1060P11.3, ANXA1, ARHGEF2, ASNS, ASPN, ATF3, ATF4, BTG1, CARS1, CBS, CD163, CDC42BPA, CDKN1A, CDV3, CEBPG, CHAC1, COL10A1, COL11A1, COL1A1, COMP, CTH, CTSL, CXCL8, DARS1, DDIT3,
DDIT4, DDX21, DNAJB9, DUSP1, DUSP4, DUSP5, EIF4EBP1, ELANE, ENPP1, EPAS1, FNDC3B, GADD45A, GARS1, GFPT1, GRB10, H2AC6, H2BC21, HERPUD1, HMOX1, HOMER3, IER5, IFRD1, JUN, KLF6, KLHL24,
KRT7, LAMP5, LCN2, MAP1LC3B, MAPT, MFAP5, NAMPT, NFIL3, NFKBIA, NUPR1, OLFM4, OPTN, PCK2, PDGFA, PHGDH, PSAT1, RIOK3, RPS6KA2, RRAGC, S100P, SARS1, SAT1, SEL1L3, SETD5, SFRP4,
SLC3A2, SLC75A1, SLC7A11, SQSTM1, STC2, TSC22D3, TSKU, TUBB2B, VAT1, VEGFA, WARS1, WDR45, WIPI1, XPOT, YARS1, ZFAND5

Decreased expression (128):
ACP3 AKT1 ASF1B ASPM ATAD2 ATP10D BAG3 BIRC5 BUB1 CCNA2 CCNB2 CDC25A CDC42 CDC45 CDC6 CDC7 CDK1 CDKN3 CENPA CENPM CENPN CENPU CNN3 CX3CR1 DCK
DHFR DLGAP5 DPYD DSCC1 DTL DUT EMP2 EXO1 FABP5 FANCI FASN FEN1 FOXM1 GINS1 GINS2 GJA1 GLIPR1 GTSE1 H2AX H4C3 HDAC1 HELLS HPRT1 IGFBP7 IMPA2
JCHAIN KIF18B KIF20A KIF4A LIG1 LMNB1 LY6E MAD2L1 MCM10 MCM2 MCM3 MCM4 MCM5 MCM6 MELK MKI67 MSH6 MXRA7 MYBL2 MYCBP NCAPD3 NCAPG2 NCAPH NME4 NPTN
NPY NR2F2 NTS PAK4 PBK PCLAF PCNA PLK1 POLA2 POLE2 POLR2L PRC1 PTTG1 RACGAP1 RAD51AP1 RAD54B RFC2 RFC3 RFC5 RNASEH2A RPA3 RRM1 RRM2 S100A4 S100A7
SELENOW SLBP SMC2 SNRNP25 SPARC SPRR1A STMN1 STRA13 SUV39H1 TFPI2 TK1 TMEM106C TMEM14A TMPO TNFSF10 TOP2A TRIP13 TRMT5 TSPAN13 TSPAN4 TSPAN6 TUBA4A TUBB6 TYMS UBE2C
UQCR10 VRK1 ZWINT
